CPC004 HCC515 6H-prednicarbate-10.0
Homo sapiens, Enrichr library LINCS L1000 Chem Pert

Set type: genes differentially expressed after treatment with a drug or compound
Resource: https://clue.io/

Up-regulated or higher (80):
- ILK (integrin linked kinase)
- ZPBP (zona pellucida binding protein)
- CREBBP (CREB binding lysine acetyltransferase)
- NUDT7 (nudix hydrolase 7)
- NCK2 (NCK adaptor protein 2)
- CCHCR1 (coiled-coil alpha-helical rod protein 1)
- GCLC (glutamate-cysteine ligase catalytic subunit)
- IL17RC (interleukin 17 receptor C)
- PCM1 (pericentriolar material 1)
- RBMX (RNA binding motif protein X-linked)
- WNT7A (Wnt family member 7A)
- HNF4A (hepatocyte nuclear factor 4 alpha)
- AP3S2 (adaptor related protein complex 3 subunit sigma 2)
- ANXA7 (annexin A7)
- NPEPL1 (aminopeptidase like 1)
- PKLR (pyruvate kinase L/R)
- ZYX (zyxin)
- CUL3 (cullin 3)
- IL16 (interleukin 16)
- C1QA (complement C1q A chain)
- RPA1 (replication protein A1)
- ADAP1 (ArfGAP with dual PH domains 1)
- PFKL (phosphofructokinase, liver type)
- PRCP (prolylcarboxypeptidase)
- CYTH1 (cytohesin 1)
- BTBD2 (BTB domain containing 2)
- PPP6R1 (protein phosphatase 6 regulatory subunit 1)
- ASB4 (ankyrin repeat and SOCS box containing 4)
- TRIM13 (tripartite motif containing 13)
- ABI2 (abl interactor 2)
- ADGRG1 (adhesion G protein-coupled receptor G1)
- ACAA2 (acetyl-CoA acyltransferase 2)
- FRZB (frizzled related protein)
- ADRA2A (adrenoceptor alpha 2A)
- APOBEC3A (apolipoprotein B mRNA editing enzyme catalytic subunit 3A)
- ARID5B (AT-rich interaction domain 5B)
- WSB2 (WD repeat and SOCS box containing 2)
- ADRA1A (adrenoceptor alpha 1A)
- ADRA2B (adrenoceptor alpha 2B)
- GIT2 (GIT ArfGAP 2)
- CYP1A2 (cytochrome P450 family 1 subfamily A member 2)
- LAP3 (leucine aminopeptidase 3)
- EHD2 (EH domain containing 2)
- CAPZA2 (capping actin protein of muscle Z-line subunit alpha 2)
- FBXO21 (F-box protein 21)
- BTF3P11 (basic transcription factor 3 pseudogene 11)
- DAPK1 (death associated protein kinase 1)
- RREB1 (ras responsive element binding protein 1)
- ITPK1 (inositol-tetrakisphosphate 1-kinase)
- EDA2R (ectodysplasin A2 receptor)
- ZNHIT3 (zinc finger HIT-type containing 3)
- GLP2R (glucagon like peptide 2 receptor)
- SOX11 (SRY-box transcription factor 11)
- ZNF839 (zinc finger protein 839)
- SMNDC1 (survival motor neuron domain containing 1)
- C1QB (complement C1q B chain)
- WIPF2 (WAS/WASL interacting protein family member 2)
- ITGB4 (integrin subunit beta 4)
- PDGFA (platelet derived growth factor subunit A)
- FAH (fumarylacetoacetate hydrolase)
- AMDHD2 (amidohydrolase domain containing 2)
- AP2S1 (adaptor related protein complex 2 subunit sigma 1)
- C11orf71 (chromosome 11 open reading frame 71)
- ATP6V0A1 (ATPase H+ transporting V0 subunit a1)
- ECPAS (Ecm29 proteasome adaptor and scaffold)
- KIAA0319L (KIAA0319 like)
- BLK (BLK proto-oncogene, Src family tyrosine kinase)
- KDM4C (lysine demethylase 4C)
- SMYD3 (SET and MYND domain containing 3)
- ZNF787 (zinc finger protein 787)
- AURKA (aurora kinase A)
- ARFIP1 (ARF interacting protein 1)
- TIPARP (TCDD inducible poly(ADP-ribose) polymerase)
- ACOX3 (acyl-CoA oxidase 3, pristanoyl)
- ZSCAN12 (zinc finger and SCAN domain containing 12)
- REEP4 (receptor accessory protein 4)
- CCDC59 (coiled-coil domain containing 59)
- LGI1 (leucine rich glioma inactivated 1)
- COPZ2 (coat protein complex I subunit zeta 2)
- EPHX2 (epoxide hydrolase 2)

Down-regulated or lower (53):
- TFAP2A (transcription factor AP-2 alpha)
- CACNA1I (calcium voltage-gated channel subunit alpha1 I)
- BHLHE40 (basic helix-loop-helix family member e40)
- HAX1 (HCLS1 associated protein X-1)
- ERAP1 (endoplasmic reticulum aminopeptidase 1)
- CTTN (cortactin)
- AMACR (alpha-methylacyl-CoA racemase)
- ITGB5 (integrin subunit beta 5)
- DOCK5 (dedicator of cytokinesis 5)
- NR3C1 (nuclear receptor subfamily 3 group C member 1)
- SPAG7 (sperm associated antigen 7)
- ZWILCH (zwilch kinetochore protein)
- ATXN7L1 (ataxin 7 like 1)
- CDH6 (cadherin 6)
- LILRA6 (leukocyte immunoglobulin like receptor A6)
- GOLGA2 (golgin A2)
- GJD2 (gap junction protein delta 2)
- CLEC1B (C-type lectin domain family 1 member B)
- CARMIL1 (capping protein regulator and myosin 1 linker 1)
- ABCA5 (ATP binding cassette subfamily A member 5)
- ALDH7A1 (aldehyde dehydrogenase 7 family member A1)
- CDHR1 (cadherin related family member 1)
- ERLIN1 (ER lipid raft associated 1)
- NTRK2 (neurotrophic receptor tyrosine kinase 2)
- CLDN7 (claudin 7)
- B3GALT1 (beta-1,3-galactosyltransferase 1)
- FMO2 (flavin containing dimethylaniline monoxygenase 2)
- PRPF18 (pre-mRNA processing factor 18)
- GPR63 (G protein-coupled receptor 63)
- BBIP1 (BBSome interacting protein 1)
- AKR1B1 (aldo-keto reductase family 1 member B)
- RAC2 (Rac family small GTPase 2)
- BBS7 (Bardet-Biedl syndrome 7)
- ALDOA (aldolase, fructose-bisphosphate A)
- ATP5F1D (ATP synthase F1 subunit delta)
- ZNF821 (zinc finger protein 821)
- EPHB3 (EPH receptor B3)
- LSM14A (LSM14A mRNA processing body assembly factor)
- HBB (hemoglobin subunit beta)
- ARL2BP (ARF like GTPase 2 binding protein)
- XBP1 (X-box binding protein 1)
- HNRNPAB (heterogeneous nuclear ribonucleoprotein A/B)
- ARMC9 (armadillo repeat containing 9)
- ATP6V1C1 (ATPase H+ transporting V1 subunit C1)
- HSPH1 (heat shock protein family H (Hsp110) member 1)
- MELK (maternal embryonic leucine zipper kinase)
- APOL1 (apolipoprotein L1)
- FDFT1 (farnesyl-diphosphate farnesyltransferase 1)
- CD24 (CD24 molecule)
- CCHCR1 (coiled-coil alpha-helical rod protein 1)
- CALY (calcyon neuron specific vesicular protein)
- ANK2 (ankyrin 2)
- SH3BP5 (SH3 domain binding protein 5)
